Organism: Mus musculus
Source: Enrichr library HDSigDB Mouse 2021
Set type: gene signatures collected for Huntington's disease research
Resource: https://www.hdinhd.org/

Genes (106):
Ghitm, Tsc22d3, Ddx20, Txnl1, Pafah1b1, Meig1, Dhx40, Sh3bp4, Rcan3, Mmd2, Frmd4b, Krt77, Grhl1, Agpat5, Ctps2, Nol3, Fkbp4, Abcb10, Ptprk, Cfl2, Cadps, Cit, E2f5, Lgals8, Kcmf1,
Ubxn2a, Nrip3, Diras1, Palmd, Slc26a4, Pter, Cbx1, Atcay, Neurod1, Lztfl1, Extl2, Fnbp1, Ubfd1, Pitpnc1, Slc22a23, Ro60, Nhsl1, Epb41l1, Gsdme, Phyhipl, Dbndd2, Dnajc12, Sipa1l2, Tcfl5, Acot1,
Fam43a, Bhlhe22, Cacng2, Hspb8, Ptprt, Shd, Pkp2, Exd2, Csdc2, Rasgrp1, Tm6sf1, Ppp2r1b, Wnt4, Hsdl2, Slc17a6, Frmd5, Celf2, Sv2a, Lrrc8a, Hmgb3, Dusp16, Mid2, C2cd2, Uqcc3, Flii,
Kank3, Ampd3, Tamalin, Pxk, Wdfy3, Pmvk, Rab34, Grp, Ccdc50, Traip, Crebrf, Dst, Id4, Fbxo3, Gatad2a, Chga, Elovl6, Kctd4, Dazl, Slc38a1, Magi1, Glg1, Tmed10, H2aj, Rcan2,
Msi2, Mroh1, Thnsl1, Bach2, Ap1s2, Eif2ak4

Gene list: GABAergic Interneuron Gene Module PMID19638972
Study: PMID:19638972
